# CHEMBL-1222381

Organism: Homo sapiens
Source: Enrichr library LINCS L1000 Chem Pert Consensus Sigs
Set type: genes differentially expressed after treatment with a drug or compound
Resource: https://maayanlab.cloud/sigcom-lincs/#/Download

Up-regulated or higher (248):
BLVRA, RBP1, MATN2, A2M, NUAK1, ASPN, PLCB1, AGA, LHFPL6, ABCG1, LGMN, PTPRN2, CCN2, TSPAN8, GNPTAB, IFI6, PDLIM3, RGS4, NBEA, VGLL4, MANSC1, MX1, SEMA5A, IFIT1, CACNA2D2,
FBLN1, ISG15, TGM2, CFD, PTGIS, GLRX, CCDC92, ACTA2, GRK5, COCH, CYFIP2, TUBB2B, ATP1B1, ALDH1A3, PKIA, LAMA5, MYH11, ACOT7, MS4A6A, ISL1, EFEMP1, LANCL1, PLS3, PMP22, INPP5F,
CHRDL1, NPTX2, TUBA1A, TMX4, DKK1, AKR1B1, ACTC1, KRT18, FZD10, DIXDC1, PROM1, CD58, MPDZ, ENPP4, ANXA3, HSPB8, DCLK1, IER3, AKR1C3, GPD1L, NMRK1, SLC4A4, AHNAK2, RETREG1, AOPEP,
MMP7, SESN1, GALNT12, GRIA2, PPP1R3C, PDE4D, NES, CSRP2, TMSB15A, SOX9, ALOX5AP, GOLGA8H, HEY1, JAG1, STC1, FZD6, ACAT1, IFI27, HMGN3, SCPEP1, SVIL, ASAP2, CFH, TNFSF10, PDGFRA,
CD9, TPPP3, APOD, GPM6B, DHRS7, MGP, PLA2G2A, PIR, ANXA4, LIMCH1, AKAP12, OSBPL10, TCN1, SLC25A4, OLFM4, ALCAM, DUSP6, INHBA, TFPI, AMIGO2, CLGN, PYGL, SQOR, ADIRF, GSAP,
SYNM, LXN, FABP5, PLN, MBP, PSMB9, DYNLT3, NT5E, GPX3, GGH, GALC, S100P, PLAT, PLAC8, RGS5, C2CD5, WWTR1, ABCA8, SORBS1, PLK2, ENO2, MFAP3L, ID1, MSRB2, ADGRG2,
MAP2K6, SPOCK1, TSPAN7, WIF1, STN1, RIMS3, CXCL14, PDE10A, LGR5, CRISPLD2, CXADR, FHL1, PLEKHB1, TM4SF1, APLP2, PNMA2, RTN1, STXBP1, OAS1, OPN3, MET, ADGRF5, THBD, CTSH, NR2F1,
LGALS3BP, CPE, SERPINB9, REEP1, PLAAT3, DES, ATP6V0E2, AKR1C1, TMEM14A, AQP3, PLBD1, FKBP1B, ALOX5, CAV2, DPYSL2, ST3GAL5, PRKAR2B, G0S2, RCAN2, SERPINI1, PROCR, PRUNE2, SORBS2, AXL, FBP1,
FXYD6, FRZB, DST, GSTA4, GUCY1A1, SERPINB5, PLEKHA5, ATP1A2, CNN1, RCAN1, RGS2, DDB2, HPGD, ARL6IP5, AP1S2, AGR2, PRKACB, FABP4, BCHE, AKR1C2, ACSL5, FGL2, CD200, PCOLCE2, PTN,
SPINT2, HOXB7, RARRES1, TSPAN13, DACH1, TGFA, ZNF274, ACTG2, CD93, ADD3, ITGAM, MAOA, TPD52, SNX10, CLEC3B, RAP1GAP, TMEM158, MLLT11, UCHL1, CDH1, GPX2, PLS1, ACKR3

Down-regulated or lower (244):
ABCF1, ABCF3, AFG2B, AKAP17A, AKAP8, ARFGEF2, ARID4B, ATG101, B4GALT1, BCLAF1, BRD4, CCDC86, CCNL2, CDC25A, CDC25B, CDC34, CDK12, CDV3, CHERP, CKS2, CLDN8, CLK3, CLPX, CLUH, CNOT4,
COL4A2, COPS2, CRK, CXCL13, DCP1A, DDX21, DDX39A, DDX56, DHCR24, DHCR7, DHDDS, DHRS2, DKC1, DNAJC2, DNTTIP2, DPH2, DPP8, DYRK1A, EEF2, EIF4G1, EIF5, EIF5B, ELAVL1, ELF4, ELL2,
ELOA, ESR1, ETF1, EXOSC4, FARSA, FASN, FASTKD4, FNBP4, FTH1, GAB2, GABPB1, GAR1, GATA4, GLUL, GNL2, GNL3, GOLT1B, GPNMB, GREB1, GRWD1, GSPT1, GTF2B, GTF3C4, GTPBP4, HBD,
HECTD3, HMGCS1, HSPA14, HSPA9, IDI1, IL6ST, IMP4, INSIG1, IRF4, ITGB3, JMJD6, JUND, KCTD5, KDM3A, KHSRP, KLF6, KLHL18, KLHL21, KLK10, KLK7, KPNA2, KPNA4, KPNA6, KRT6A, LAMTOR3,
LANCL2, LCN2, LDLR, LRRC41, LSS, LTF, MAFG, MAGEA12, MAGEA3, MAGEA6, MAK16, MCL1, MED17, MRPS30, MRTO4, MSMO1, MUC16, NAA15, NAB2, NCLN, NFATC4, NFE2, NGDN, NOL11, NOL6,
NOL8, NOLC1, NOP16, NOP2, NOP56, NUFIP1, NUP153, NUP85, PABPC4, PANK3, PDCD11, PER1, PF4, PGGHG, PHKG2, PMPCA, PNN, POLR1C, POLR3E, PPIF, PPP4R3A, PPRC1, PSMD12, PTRH2, PXDN,
R3HDM4, RAD23B, RANBP2, RBM15, RBM25, RBM39, RELB, RIF1, RNF138, RNF40, RNMT, RPL10, RPL14, RPL36, RPS8, RREB1, RRN3, RRP12, RRP9, RSL1D1, RSRC2, S100A7, S100A8, S100A9, SAP30BP,
SCAF8, SCEL, SCGB2A2, SERPINB2, SF1, SF3A2, SF3B4, SIAH2, SLC1A3, SLC35D1, SLC35E1, SLC38A2, SMNDC1, SNRPB, SNRPB2, SNRPD2, SPRR1A, SPRR1B, SPRR2B, SQLE, SQSTM1, SREK1, SRSF11, STAR, STX4,
SUV39H1, TAF9, TCERG1, TFB2M, TFRC, TIMM13, TIMM17A, TIMM9, TIPARP, TMEM259, TNPO3, TPM4, TPTE, TRIM28, TRMT1, TSC22D3, TSR1, TXNL1, UAP1L1, UBAP2L, UBIAD1, UPF1, UQCRH, WDR3, WDR46,
WDR74, WDR91, WT1, YRDC, YTHDC1, ZBTB11, ZBTB16, ZC3H3, ZFP36, ZFP36L2, ZNF263, ZNF282, ZNF324, ZNF43, ZNF430, ZNF451, ZNF512B, ZNF91, ZYX
